Organism: Homo sapiens
Source: Enrichr library RNAseq Automatic GEO Signatures Human
Set type: genes differentially expressed between conditions of a GEO RNA-seq study

Up-regulated or higher (250):
ADIRF, FDFT1, ST6GALNAC1, HIP1, TNXB, DNAJC3, INSR, UBC, ORAI3, IDH1, NHSL3, PLEKHO2, SRPX, LRRFIP1, HSPA8, NOS3, SLC39A14, MEF2C, AQP1, LAPTM5, ACER3, PLAT, CLEC3B, ALDH3A2, PI16,
LMNA, SCD, PNPLA8, ADAMTS4, STING1, LDLR, SUN1, SH3BP5, SCN3B, UBB, CADPS2, SYNE3, SEMA4B, IRF1, SEPTIN9, LYNX1, NQO1, JPH4, IGFBP4, PALM, FBLN2, PTPRB, MRAS, DNAJB9, FADS1,
SPINK5, HEG1, PTHLH, MSMO1, THBD, ENDOD1, SPTLC2, MMRN2, EFNB1, SNCG, DEPP1, SREBF2, TCN2, TGM2, ST6GALNAC3, PLCB1, STARD8, C1QTNF6, LHX6, ARHGAP21, LYVE1, CPAMD8, FRY, HYAL2, ZMIZ1,
APOL2, CKB, EEF1A2, CEBPG, CYP51A1, ARHGAP31, ATP8B2, RAPH1, TSC22D3, PTGS1, BCAM, C1orf21, SEC14L2, CASKIN2, STC1, STMN3, TSPAN9, ITPR3, SLC7A11, ITGA10, MGAT1, KLF13, CPE, SH3PXD2A, EZH2,
ZSWIM8, CPNE8, EGLN3, CD55, ARHGAP23, ANKRD33B, FADS2, SQLE, LMO7, TPST2, PMP22, HSPA1A, SGMS2, RAPGEF1, MALL, YWHAH, JAG1, CDC42EP3, SPAG9, KLF7, ATP2A3, TEAD4, HSPA12B, NUAK1, CALCRL,
MKNK2, MYORG, SLC17A5, HERPUD1, ALDH1A2, PDE4DIP, RHOA, EMP3, ADAM15, RAB11A, APOLD1, CCDC69, SPNS2, HSPH1, EMP2, CHST3, PODXL, KCNN3, RAPGEF5, TSC22D1, RNASE1, DAG1, DMTN, TEK, SLC31A1,
NPEPPS, FGD5, APLNR, CREB3, GLRX, SMAGP, CD109, LGALS9, IDI1, AQP3, SCARA3, CTSL, F2RL3, HMOX1, CMKLR1, SMIM14, SLFN11, DNAJA1, ESYT2, EPHB4, PLEKHG1, AFDN, ABCG2, SLFN5, SULF2,
MMP15, MMP24, PLPP3, SEMA3F, ARHGEF2, SLC2A3, IL1R1, ST8SIA6, SEMA7A, GSR, MEF2A, SH3BP2, GPR162, ADAMTS1, CD34, CCND3, AFAP1L1, NDRG1, GIMAP6, ACKR3, IGF2, ENTPD1, PLVAP, SLK, KLF4,
PTGR1, HYAL3, DUSP5, NPC1, BHLHE40, ELOVL5, APOL1, ARL4D, KLF10, TNFRSF1B, NHERF2, INSIG1, SULF1, TMOD1, CYBRD1, PCDH12, HSPA1B, SUCO, SRXN1, DNAJB1, DHCR24, SCUBE1, ECE1, TRIB3, IGFBP5,
SH3RF3, PRXL2A, ITGB4, HSP90AA1, ARF4, HSPA9, HMGCS1, SQSTM1, ECM1, HMGCR, GLUD1, INPP5K, SLCO2A1, ICAM1, CLIC2, OAF, SLC14A1, CCPG1, GCLM, GOSR2, DDIT3, GRK5, KLF2, CCDC88C, TBC1D2

Down-regulated or lower (250):
ENO1, MCAM, LDHB, HYI, HTR1B, TAGLN, FHL2, CTPS1, TP53I11, APCDD1L, TNIK, OXA1L, BMP6, BMP4, DLG1, MYL12A, ZNF702P, IGFBP3, XXYLT1, TGFBI, PGM2L1, CRIM1, FADS3, TNFSF15, CLDN1,
RPLP2, LIPG, FAM107B, ERRFI1, RGS3, HLA-B, MTUS1, AMOTL2, RGS4, LYPD1, CALD1, NFE2L3, ERCC2, CNN1, PVR, SVIL, P3H2, GALNT2, LOX, MYL12B, HTRA1, GALNT1, MAT2B, SAMD4A, CLEC14A,
JUP, PLOD1, DIO2, KRT80, FRMD5, MTMR10, DKK1, PHLDB2, PFDN1, DDAH1, TBX18, TLL1, RNF152, LOXL2, ZYX, ANKRD1, TPM1, DCBLD2, P4HA3, GNG12, CNN3, EXT1, TANK, MCTP1, EDIL3,
TMEM87B, PLOD2, ERCC6, POSTN, ANGPTL2, KRT18, IL13RA1, HMGA2, TGFBR2, NRG1, BNIP3, MYL6, ITGA11, LIMCH1, TUSC3, GLIPR1, SGK1, ABL1, ADM, IGFBP7, GMFB, FSTL1, FBLIM1, NPPB, DKK3,
ITGB1, RUNX1, PTX3, ENC1, ADA, TCF4, ADAM9, GALNT15, DMD, INHBA, DCBLD1, TMSB4X, ZNF561, KRT7, ACOX3, EFNA1, EMCN, ROBO4, CCN1, TRPC4, FBLN5, CD151, BDNF, RNF144B, CAV1,
ACTB, ITGAV, BMX, CTSC, FLRT2, SPHK1, ANKRD50, SPARC, TFPI2, ADAM23, CABLES1, SMURF2, EFEMP1, NREP, VASP, THBS1, TNFRSF21, BGN, RND3, DSEL, PRSS23, CCDC85A, SFRP1, LDB1, CFL1,
PLSCR4, SOX4, PLEKHG2, CCN2, TGFB2, MCM7, CDH2, GPR176, SERPINE2, AJUBA, HBEGF, AC011043.1, GDF6, CCDC80, RTL10, CNTN1, SDC2, RPL7A, ARHGAP29, NTN4, TIMP3, F2R, GJA1, FAM43A, RPL5,
PAM, PCDH10, MARCHF4, EDN1, MAP3K1, TACSTD2, PDLIM7, TPM2, SRPX2, TNFRSF12A, ARHGDIB, EVA1A, UGCG, FJX1, ALCAM, GPX1, APLN, TFPI, ID3, FRMD6, TNFSF4, PLXNA4, MARCKS, PFKP, ROR1,
ARMC9, STK38L, SPOCD1, NRXN3, PDLIM3, CLDN11, MYL9, CCL2, TUBA1A, NEXN, CD274, TXNRD2, VGLL3, PDE3A, TXNDC5, NT5DC2, PAPPA, AXL, CSRP1, EPB41L3, ITGA4, PDGFC, CNN2, SERPINE1, MYC,
SORT1, MGARP, FAM162A, PLS3, PLK2, RFLNA, HHIP, NMT2, LRRC17, COL4A1, FILIP1L, EFNB2, GDF7, ANTXR1, MEX3A, SMS, PPP1R3B, ACTG1, ACTN1, CHST15, ATP13A3, KLHL4, ARVCF, BCAR1, KCNAB1

Gene set: Statins Modulate Inhibiting Ezh2 GSE85799 2
Study: GSE85799
